# CPC006 SW948 6H-atorvastatin-10.0

Organism: Homo sapiens
Source: Enrichr library LINCS L1000 Chem Pert
Set type: genes differentially expressed after treatment with a drug or compound
Resource: https://clue.io/

Up-regulated or higher (41):
- ADRA1A (adrenoceptor alpha 1A)
- AHR (aryl hydrocarbon receptor)
- AP2S1 (adaptor related protein complex 2 subunit sigma 1)
- ARHGAP19 (Rho GTPase activating protein 19)
- CACYBP (calcyclin binding protein)
- CAPN10 (calpain 10)
- CFAP68 (cilia and flagella associated protein 68)
- CLOCK (clock circadian regulator)
- DLGAP4 (DLG associated protein 4)
- DTX2 (deltex E3 ubiquitin ligase 2)
- DYNC1LI2 (dynein cytoplasmic 1 light intermediate chain 2)
- ESYT1 (extended synaptotagmin 1)
- ETAA1 (ETAA1 activator of ATR kinase)
- GOLGA2 (golgin A2)
- HUNK (hormonally up-regulated Neu-associated kinase)
- HUS1 (HUS1 checkpoint clamp component)
- IDH3A (isocitrate dehydrogenase (NAD(+)) 3 catalytic subunit alpha)
- IER3IP1 (immediate early response 3 interacting protein 1)
- IL16 (interleukin 16)
- IL6ST (interleukin 6 cytokine family signal transducer)
- ITCH (itchy E3 ubiquitin protein ligase)
- KCNQ2 (potassium voltage-gated channel subfamily Q member 2)
- KDM4A (lysine demethylase 4A)
- LAMP2 (lysosome associated membrane protein 2)
- MACF1 (microtubule actin crosslinking factor 1)
- MDN1 (midasin AAA ATPase 1)
- MEST (mesoderm specific transcript)
- MPP3 (MAGUK p55 scaffold protein 3)
- NPR2 (natriuretic peptide receptor 2)
- OAT (ornithine aminotransferase)
- P2RY14 (purinergic receptor P2Y14)
- PGAM1 (phosphoglycerate mutase 1)
- PSMB5 (proteasome 20S subunit beta 5)
- PWP1 (PWP1 homolog, endonuclein)
- RBCK1 (RANBP2-type and C3HC4-type zinc finger containing 1)
- SYNRG (synergin gamma)
- TNFRSF11B (TNF receptor superfamily member 11b)
- ZNF407 (zinc finger protein 407)
- ZNF783 (zinc finger protein 783)
- ZNHIT2 (zinc finger HIT-type containing 2)
- ZNHIT6 (zinc finger HIT-type containing 6)

Down-regulated or lower (31):
ACTC1, ADGRB3, ADGRE5, ADSL, ALDH18A1, AMZ2, AP3S2, ASS1, ATP2B1, ATP6V1D, ATXN7L1, BCLAF1, BHMT2, BNC2, C10orf95, CALR, CASP6, CDC45, CERS4, CNOT6, CRIPT, DHDDS, DHRS12, DICER1, DTNA,
EAF2, ESRRA, GSTZ1, HAVCR1, TRAPPC11, VAV3
